Set: Desvenlafaxine
Species: Homo sapiens
Database: Harmonizome dataset DeepCoverMOA Drug Mechanisms of Action
Link: https://pubchem.ncbi.nlm.nih.gov/compound/125017
Set type: drug perturbation
Association: gene-small molecule associations by differential expression of gene following small molecule perturbation
Measurement: protein expression by mass spectrometry

High expression (100):
PIEZO2, CCDC15, SBSN, PIP, KMT2C, SLC35A3, SPTB, TNK2, LSM11, ENKD1, ARHGAP22, NDUFB8, H2BC20P, ZDHHC23, BLZF1, RPL26, TANK, POLR1H, PRKX, CHAC1, ZNF552, FITM2, ZNF714, CREG1, OTC,
RUSC2, SIVA1, ZDHHC21, ZNF460, PIGH, ZNF397, ZNF780A, LUC7L2, ZNF394, HRAS, PDE7A, C12orf57, PGGT1B, BORA, SDHAF4, ANKRD12, CC2D2A, TTN, CTDSPL2, NDFIP2, PLCL2, HNRNPK, MT1F, AAMDC, TMEM120B,
EPB41L5, KDM5B, KICS2, LAMA1, PXYLP1, ZBTB14, TYW2, E2F7, ADCY6, SP100, DERPC, F8A1, PTMA, KCTD6, RNF138, SLC16A7, CENPP, TOR3A, TRIML2, MAP2K5, MSANTD3, CALCOCO1, ZNF721, TMEM38B, TMEM177,
THBS2, ZNF771, FYRD1, PDZD11, HYLS1, SLC16A10, ZBTB4, DCAF4, LRRC28, TPM2, DOHH, SLC38A12, CDC34, USP53, FBXO45, RWDD1, MYH13, INO80B, WDR20, ZNF600, DPH6, BRMS1, CCDC102A, EREG, ACTMAP

Low expression (98):
ALPK3, CPN1, TTLL4, CCND3, DOP1A, DCHS2, FAM171A2, KMT2B, TBC1D14, ADCY10, CILK1, MCOLN2, RARG, OPA3, NF1, ARHGAP44, DOLK, CENPH, C4orf33, KDELR3, TAFAZZIN, JUN, GAB1, KIAA0513, NPHP3,
TGFBR3, ASB7, AMFR, SORBS1, OBSL1, COL1A1, DENND3, RNF170, PCMTD1, CTHRC1, CLIC3, PEMT, NR4A1, AOC1, GON7, SLC67A1, PLEKHA6, LAMA3, NOTCH3, APLF, SASH1, SHFL, PLAUR, RBMS1, TMEM64,
CBR1, C18orf32, FOXO1, CYBA, XRCC5, PARP8, ARHGEF10L, AIRIM, ZNF451, TBC1D13, WIPI1, IFIT3, FAM120C, RAP1B, CHST3, VAV1, NDRG1, DGCR2, AFG1L, FAM241B, OGFRL1, CEP104, SPATA13, GAS2L1, TFCP2L1,
TMEM63A, SLC39A7, TEN1, STRADA, CD58, TMSB10, TIPIN, DST, FBXO31, MCPH1, STXBP6, PIM1, SDCCAG8, DRC4, BRWD3, CMTM4, LAMC2, ENTR1, C2orf72, PLD3, TTC8, MYH7B, TTC14
